# CPC006 HT29 24H-gw 843682x-10.0

Organism: Homo sapiens
Source: Enrichr library LINCS L1000 Chem Pert
Set type: genes differentially expressed after treatment with a drug or compound
Resource: https://clue.io/

Up-regulated or higher (58):
- KCNF1 (potassium voltage-gated channel modifier subfamily F member 1)
- FAM222B (family with sequence similarity 222 member B)
- SPDL1 (spindle apparatus coiled-coil protein 1)
- ATRAID (all-trans retinoic acid induced differentiation factor)
- ATG4A (autophagy related 4A cysteine peptidase)
- TMT1A (thiol methyltransferase 1A)
- NQO2 (N-ribosyldihydronicotinamide:quinone dehydrogenase 2)
- HSF4 (heat shock transcription factor 4)
- TFCP2 (transcription factor CP2)
- FLT3LG (fms related receptor tyrosine kinase 3 ligand)
- OGFRL1 (opioid growth factor receptor like 1)
- H4C11 (H4 clustered histone 11)
- CDX4 (caudal type homeobox 4)
- CD164 (CD164 molecule)
- ARG2 (arginase 2)
- DVL1 (dishevelled segment polarity protein 1)
- EPAS1 (endothelial PAS domain protein 1)
- INPP5D (inositol polyphosphate-5-phosphatase D)
- ARMH3 (armadillo like helical domain containing 3)
- RREB1 (ras responsive element binding protein 1)
- ITGB2 (integrin subunit beta 2)
- FAM149B1 (family with sequence similarity 149 member B1)
- ITSN1 (intersectin 1)
- SH3BP5 (SH3 domain binding protein 5)
- SPATA6 (spermatogenesis associated 6)
- ABCB6 (ATP binding cassette subfamily B member 6 (LAN blood group))
- LILRA2 (leukocyte immunoglobulin like receptor A2)
- HIF3A (hypoxia inducible factor 3 subunit alpha)
- AGPAT1 (1-acylglycerol-3-phosphate O-acyltransferase 1)
- CUL9 (cullin 9)
- FBXO11 (F-box protein 11)
- CAND1 (cullin associated and neddylation dissociated 1)
- C11orf71 (chromosome 11 open reading frame 71)
- AKAP13 (A-kinase anchoring protein 13)
- GPR65 (G protein-coupled receptor 65)
- ABHD6 (abhydrolase domain containing 6, acylglycerol lipase)
- GDI2 (GDP dissociation inhibitor 2)
- PPARD (peroxisome proliferator activated receptor delta)
- EFCAB11 (EF-hand calcium binding domain 11)
- BMP1 (bone morphogenetic protein 1)
- NRG1 (neuregulin 1)
- ATP2A3 (ATPase sarcoplasmic/endoplasmic reticulum Ca2+ transporting 3)
- PDE4A (phosphodiesterase 4A)
- GPRASP3 (G protein-coupled receptor associated sorting protein family member 3)
- CACNA1S (calcium voltage-gated channel subunit alpha1 S)
- CYP2R1 (cytochrome P450 family 2 subfamily R member 1)
- TRMT5 (tRNA methyltransferase 5)
- CDC40 (cell division cycle 40)
- ART1 (ADP-ribosyltransferase 1)
- ASCL1 (achaete-scute family bHLH transcription factor 1)
- EIF2B3 (eukaryotic translation initiation factor 2B subunit gamma)
- NR3C2 (nuclear receptor subfamily 3 group C member 2)
- ASMTL-AS1 (ASMTL antisense RNA 1)
- DKFZP434C153
- NR3C1 (nuclear receptor subfamily 3 group C member 1)
- TAFAZZIN (tafazzin, phospholipid-lysophospholipid transacylase)
- PPP1R14B (protein phosphatase 1 regulatory inhibitor subunit 14B)
- LMO4 (LIM domain only 4)

Down-regulated or lower (128):
CAPRIN1, AGK, BBLN, DCP1A, CA14, HSPB1, DCAKD, CES3, SYPL1, TM9SF3, LRRC41, ODAD2, CA4, PDIA6, ERC2-IT1, ENPP1, MELK, ITGB4, LAGE3, ACTB, ZNF586, SPAG7, KHDRBS1, FXYD3, LHCGR,
IGFBP1, CLPP, CDC14B, COA1, ARID5B, COLGALT2, CCDC15, DCPS, APOBEC3A, WASF3, NPAS2, NALF2, GOLGA2, CALCRL, ADAR, COL4A6, CHEK1, CHEK2, EGFR, ARTN, DHRS11, NUBP2, ANKRD2, TP53BP1, GNAS,
IQGAP1, CD4, RBM6, MYL9, CENPN, FMO2, FN1, IGFBP2, DHRS12, CLDN11, HSPH1, ATF4, DUT, TAF6, PTK2B, FOLH1, DPF2, ING1, CCDC33, ITPR1, KAT6A, IGHM, TMEM267, CCDC40, RAI14,
EDA, RBM15B, AGXT, CNOT4, TSPAN3, CTRL, TXNL4B, DPM3, CYP1A2, ATP5PF, DUSP3, DDR2, ERG, NRIP3, ZNF862, MTCL1, CLEC4A, APEH, GAR1, PTPRC, FFAR2, HYAL4, HUNK, KIF14, DLEC1,
CDKL3, ITCH, AMD1, NNT, GNAT1, CACYBP, ATXN7L1, MYDGF, MLF1, LSR, BPHL, HDAC6, CD7, GPLD1, KHDRBS2, CDK4, CLTC, GNAO1, RHOV, CASP10, PPP6R1, BCL2, LEPR, DNAH6, YRDC,
REEP5, CDC16, EPHB2
